# PITX2 (DataSet_01_55)

Organism: Homo sapiens
Source: KnockTF
Method: differential expression after knockdown or knockout of a transcription factor or cofactor; direction is not given

Most changed genes, in the source's order (500):
CXCL6, DIRAS3, GBP5, B4GALT6, ADH7, XYLT1, TROAP, H4C2, KHDRBS3, ROR1, ARPC1B, POMZP3, LMNB1, TNFSF13B, IRS2, PRSS12, PLCB4, GAL, MOSPD2, DKK2, SF3A2, KCNJ2, SNCA, ARHGDIA, CYBA,
GPC4, GBP2, EDIL3, AFF4, CMTM8, MAF, DLEU2L, TUSC1, SLC39A11, RCN3, ZYX, PEAR1, ZNRF2, ALDH1A1, CEMIP, SLCO3A1, ELK3, GAS1, TOMM40, PTX3, THY1, RS1, TMPO, SLC12A2, CCNY,
TCHHL1, MAN2B1, MAN1A2, PITX1, CBFB, A4GALT, CFB, STARD4, COL11A1, POLD1, GRP, GALNT1, PXK, PAPPA, LIN7A, ZCCHC2, MAML2, H4C8, ROBO2, NPDC1, ATAD3B, CNN2, OGFRL1, HSPA2, CCND3,
CDH6, ZNF610, VEGFA, BNC1, DCXR, EFHC2, TNFRSF21, SGPP1, NOMO2, PLAT, H2AC4, GCA, SCARA3, FZD1, CASP1, TMEM67, MAN1A1, BRIP1, PDE3A, ACO2, BOP1, SLC30A1, QDPR, CASD1, VANGL1,
GBP4, PAPSS2, ZBTB10, HAPLN1, DGKI, MYLK, AUH, ATRNL1, HYI, H2BC21, KDR, AXL, FOXC2, TAX1BP3, KCNJ1, CDC42EP1, CEBPG, PPP1R12A, IFT74, CDH2, KLF5, HTATIP2, SPTLC3, H2AX, ITPR2,
FOXD1, DKK1, EMILIN2, FAM76B, MUCL3, CASP8AP2, DUSP6, CCDC85A, NOMO3, GALNT2, MANEA, LY6G6C, MMP17, LMAN1, EFNB2, PEG3, TLR3, SLC5A3, SSTR1, IL36A, CRLF3, DCBLD1, OMG, DNALI1, MT1G,
CXCL10, SLC12A8, RTL9, CCN1, COL3A1, PTPN22, INCENP, TPH2, PTGFR, RAC2, TFAP2B, RNH1, FJX1, STK26, H2AZ2, LAMC2, GLDN, ERCC2, PANX2, TMEM255A, PTPRR, ESPL1, RNF152, TGFBR3, DDIT4L,
CACHD1, TRMT10C, MCAM, CXCL1, LMLN, PLEKHF2, PDHA2, TSNARE1, TRIO, PEX11A, SP4, POLR1G, NDUFS1, TMEM121, CIZ1, ARHGAP24, MED25, NTNG1, EGFL7, ABCA8, EGLN2, PRKG1, S100B, HS3ST3A1, SLC35D2,
SRM, PHACTR2, LRRC8C, DUS4L, PNPLA2, RNASEL, C3AR1, DNAH7, EVX2, WWC3, PARP9, SDHAF3, FST, KCTD16, CDKL3, WDR18, TRPM2, REXO1, FGF13, HRAS, DISP1, PLSCR3, SERPINA3, MDGA1, PDE4D,
BBS12, ZMYND12, WDR70, LRRC18, ADAMTS1, NOTCH1, OLFM3, DYNC2I2, CTHRC1, FOXRED2, ROCK1, ZBED2, LRRTM3, NUP43, ELF4, SLC9A9, MBD5, HBP1, RNF138, LRIG1, XRCC1, NSMF, ZNF165, DLG1, CCL5,
THAP2, SMARCA4, TRMT1, AUTS2, RDH10, ALAD, CCDC71L, U2AF2, ST3GAL5, CSMD2, TBC1D4, RRAGD, FMNL2, ACY1, PELP1, NAB1, MSLN, UNC93B1, POLRMT, H3C2, RNASE7, SLC6A1, TMSB4X, SCAMP1, ETV5,
OR4B1, TPSD1, TSSC4, SLC16A2, GRB14, PTPN18, GPR146, RGS5, PPP1R14B, TLL1, ZNF358, HMG20B, SEMA7A, KCNS3, SLC60A1, ECM1, PFKFB2, TTC32, GLCCI1, RAB38, TSC22D2, EPDR1, CACNG5, PDZD8, AEBP2,
SPTB, DNAI4, TRIP6, HCN2, DLEU7, NMT2, GNE, XG, HCP5, NAV1, OLFM4, H2AC7, AMOT, ELAPOR2, LCN9, SENP8, CHI3L2, RTP4, GCG, H3C10, BDKRB1, PDGFD, COL5A1, CENPB, SFPQ,
OR4F6, UBE2M, ENPP2, MEIG1, LMNA, TPK1, RBM24, TTLL13, FDXR, RAB9A, ADCY3, WWTR1, POP4, RB1, PPP1R12B, GNG13, TGFB1I1, TIPE3, PHTF2, UBE2V2, CACNG8, IER5, FGD5, MDH1B, IFIH1,
CEP152, PLSCR4, TNFAIP3, LRP5, FOXQ1, B3GNT3, CHTF18, NOAZFP, CHST7, SPIN1, SLC26A2, CCDC22, IRX3, STK38L, RASSF2, SLC2A13, CARM1, KHSRP, FKBP9, FASTKD2, FZR1, IK, ADAM8, NPAS1, KLHL4,
CBX4, CPSF1, NRG1, HYCC1, HOXB2, HFE, IMPDH1, DGKH, BMAL1, MEF2C, CDCA7L, GPBP1L1, TIMP3, FMN2, TANC1, FRZB, MKNK2, TUBB2A, EHD2, SMPDL3A, TEAD3, TSPAN13, NRCAM, UCP2, NUDT21,
FGF10, FAM78B, ANK2, AURKB, DNAJC7, NLGN1, RASSF7, KNL1, ERBIN, SLC60A2, CFD, UNC13C, XKR5, TNFRSF4, PYGO1, TMEM255B, SLC16A7, DBX1, MDN1, CCK, DNAJB4, AOX1, ADGRG7, MYB, ZNF236,
PAQR4, IRAK4, MRPS17, SNTG1, ASCL2, CLTRN, IL31RA, TBC1D9, CX3CR1, RBKS, H2AC13, TNFSF10, ANKRD6, TCF21, CARD8, DMBX1, MMP21, TUBE1, TRIM3, AKAP8L, APOBEC3C, CRTAC1, SGCG, ATAD2, TMTC3,
P3H2, MOB3A, EEF1E1, CPB1, DR1, LSP1, JSRP1, KISS1R, ZNF445, KLHL2, GOLGA1, EXOSC7, IFT57, PPP3R1, COPE, BRD1, DPYSL4, PPM1A, TEX15, MINDY2, ANKK1, PAQR9, FBXL7, EMX1, USP11,
RAD50, DEPTOR, MED19, EIF5B, EEF1A2, TLN1, WFS1, FYB1, FKBP4, CTSB, RFK, LOC728758, MAST2, TMEM100, EIF2S1, PPP1CA, BCKDHB, SLC1A1, ACKR4, MRPL12, TSC2, UNC5C, PTPRG, PTGER4, MAT1A
